Organism: Homo sapiens
Source: Enrichr library LINCS L1000 Chem Pert
Set type: genes differentially expressed after treatment with a drug or compound
Resource: https://clue.io/

Up-regulated or higher (73):
- APBB2 (amyloid beta precursor protein binding family B member 2)
- ASRGL1 (asparaginase and isoaspartyl peptidase 1)
- ATG4B (autophagy related 4B cysteine peptidase)
- ATRAID (all-trans retinoic acid induced differentiation factor)
- BSPRY (B-box and SPRY domain containing)
- C2CD5 (C2 calcium dependent domain containing 5)
- C5 (complement C5)
- CAPRIN1 (cell cycle associated protein 1)
- CCL25 (C-C motif chemokine ligand 25)
- CCNB1 (cyclin B1)
- CDHR1 (cadherin related family member 1)
- CEP68 (centrosomal protein 68)
- CEP72 (centrosomal protein 72)
- CLU (clusterin)
- CNTN1 (contactin 1)
- COL11A2 (collagen type XI alpha 2 chain)
- CORO1A (coronin 1A)
- CPNE6 (copine 6)
- CTDP1 (CTD phosphatase 1)
- CUL9 (cullin 9)
- CYLD (CYLD lysine 63 deubiquitinase)
- DICER1 (dicer 1, ribonuclease III)
- DMWD (DM1 locus, WD repeat containing)
- DPF2 (double PHD fingers 2)
- DVL1 (dishevelled segment polarity protein 1)
- DYRK1B (dual specificity tyrosine phosphorylation regulated kinase 1B)
- EHD2 (EH domain containing 2)
- EML3 (EMAP like 3)
- ENSA (endosulfine alpha)
- ETF1 (eukaryotic translation termination factor 1)
- FGF8 (fibroblast growth factor 8)
- FNBP1 (formin binding protein 1)
- FOXC2 (forkhead box C2)
- H2BC8 (H2B clustered histone 8)
- HADHA (hydroxyacyl-CoA dehydrogenase trifunctional multienzyme complex subunit alpha)
- HFE (homeostatic iron regulator)
- HSP90B1 (heat shock protein 90 beta family member 1)
- HSPH1 (heat shock protein family H (Hsp110) member 1)
- IFI44L (interferon induced protein 44 like)
- IGHM (immunoglobulin heavy constant mu)
- IL22RA1 (interleukin 22 receptor subunit alpha 1)
- ITCH (itchy E3 ubiquitin protein ligase)
- ITPR1 (inositol 1,4,5-trisphosphate receptor type 1)
- JUN (Jun proto-oncogene, AP-1 transcription factor subunit)
- KCNMA1 (potassium calcium-activated channel subfamily M alpha 1)
- KLHL21 (kelch like family member 21)
- MARS1 (methionyl-tRNA synthetase 1)
- MELK (maternal embryonic leucine zipper kinase)
- MIA2 (MIA SH3 domain ER export factor 2)
- MNAT1 (MNAT1 component of CDK activating kinase)
- MPC2 (mitochondrial pyruvate carrier 2)
- NAXD (NAD(P)HX dehydratase)
- NPAS2 (neuronal PAS domain protein 2)
- NREP (neuronal regeneration related protein)
- PHGDH (phosphoglycerate dehydrogenase)
- PIGF (phosphatidylinositol glycan anchor biosynthesis class F)
- PKP3 (plakophilin 3)
- POLG2 (DNA polymerase gamma 2, accessory subunit)
- PPFIBP2 (PPFIB scaffold protein 2)
- PPIA (peptidylprolyl isomerase A)
- PRX (periaxin)
- RBM15B (RNA binding motif protein 15B)
- RITA1 (RBPJ interacting and tubulin associated 1)
- RRP8 (ribosomal RNA processing 8)
- SNX3 (sorting nexin 3)
- STIMATE (STIM activating enhancer)
- TAX1BP1 (Tax1 binding protein 1)
- UBE3B (ubiquitin protein ligase E3B)
- ZNF586 (zinc finger protein 586)
- ZNF783 (zinc finger protein 783)
- ZNF79 (zinc finger protein 79)
- ZNHIT2 (zinc finger HIT-type containing 2)
- ZNHIT6 (zinc finger HIT-type containing 6)

Down-regulated or lower (18):
ATP9A FOXG1 ARPP19 IKBKE KYAT3 FUT6 BABAM2 TGFBR2 BRCA2 ZNF451 IKBKB GP2 CDC42BPA RBM23 COPB2 ABCD1 APOC4 ASGR2

Gene set: CPC010 VCAP 6H-geldanamycin-10.0
